Organism: Homo sapiens
Source: Harmonizome dataset CMAP Signatures of Differentially Expressed Genes for Small Molecules
Set type: small molecule perturbation
Association: gene-small molecule associations by differential expression of gene following small molecule perturbation
Measurement: gene expression by microarray

Increased expression (99):
TASL, APLP1, OPRL1, KHSRP, ENO3, KCNK10, PELP1, SEMA4D, TAF13, NCR2, TRPM6, PTPRU, C1orf159, FXR2, ASPHD1, SYN1, MINAR1, MIER2, HDAC7, POU4F1, CHRNB1, MYO9B, MCF2, ELK3, RPL35A,
TRMT9B, CDH6, ETV4, USP2, KIF1C, ELF4, CSF1, PRDX2, SPTAN1, PRO2964, HSPG2, LRRFIP1, UBOX5, PDE3B, PCDHB8, RPS4Y1, SLC67A1-AS, HTR1D, MUC3B, GAS1, IGHMBP2, SPEF1, ARHGAP33, CACNB2, SFTPD,
TFAP4, ARHGEF10, SNAPC5, HS3ST2, SPON2, MUM1, FOXF1, FSTL3, MAP3K9, RAP2B, KCNAB2, SH3BP2, RASSF2, NPR1, MMP17, CDKL1, ICOSLG, ACRV1, PPP1R1A, FOSL2, ARID5A, YTHDC1, LILRB3, ABO, NPTX1,
MARK4, TACR1, WIPF1, FGFR2, CST4, COL4A1, SHANK2, STRN4, PLK3, TP63, SEMA3B, ARHGEF1, HCFC1, RHBDD3, UBXN1, ZNF747, DOK2, KHDRBS2, LRFN4, SLC1A7, FHOD1, EHD2, GPR153, TRIM46

Decreased expression (98):
ADAM15, ADPRM, AIDA, AP1AR, APPL2, ARHGAP11A, ARID4A, ARPC1A, ARRB1, BCORL1, BIK, BMAL2, BRIP1, BSG, CABYR, CAPRIN1, CDC37, CDC37L1, CDK3, CDK9, CDKN2AIP, CHKB, CLDND1, CRIP2, DBNDD1,
DDA1, DNA2, EDC3, EFNA3, EIF2S3, FZD3, GABPA, GALK1, GATC, GDE1, GLI3, GMEB1, GNA13, GOLGA8B, GSR, GTF2I, GUSBP3, H2BC12L, HP1BP3, IGFBP6, IREB2, KDELR1, KLF3, KMT5A, KPNA4,
KRT13, LACTB2, LOC100287590, LOC257152, LYRM2, MAP3K2, MBTPS2, MECR, METTL16, MOCS3, MPDU1, MXD3, NAA15, NEIL3, OSGEPL1, PADI1, PARPBP, PCYOX1, PERP, PEX26, PGD, PIK3CA, PLPP2, PSENEN, PSMC3,
RAB23, RCOR3, RGS17, RNFT1, SCYL2, SELENOT, SGPP1, SPIN1, STT3A, SYTL2, TAF1A, TAGLN, TBL1XR1, TMEM230, TOMM22, TRAPPC6A, TSPAN1, YIPF5, ZFYVE21, ZNF253, ZNF654, ZNF816, ZWILCH

Gene set: domperidone-2655
